# PAX5 KD HUMAN GSE50588 CREEDSID GENE 2810 UP

Organism: Homo sapiens
Source: ChEA3 benchmark signatures
Content: genes that go up after a single transcription factor is knocked out, knocked down or overexpressed (GEO study)

Genes (297):
ACKR3, ACP2, ACSM3, ACY3, ADA2, ADGRG5, ANG, ANXA1, ANXA6, AOC1, AP1G2, AP3B1, APOL3, ARHGAP15, ARHGEF3, ARHGEF6, ARID5B, ARL6IP5, ARSA, ATP5F1E, ATP8B4, B3GALT4, BCL2L15, BCL9, BHLHE22,
BICRAL, BLK, BMP2, BTLA, CARD16, CASP1, CASP4, CBLB, CBLN2, CCDC102A, CCNY, CCPG1, CCR10, CD38, CD53, CD99L2, CDC42EP2, CDCA7, CDK14, CDK6, CERKL, CHST12, CIRBP, CITED2, CMAHP,
CMIP, CMKLR1, CMTM3, COG4, CORO1A, CRIPT, CSK, CSRNP1, CTSC, CTSS, CTSZ, CXCL10, CXCR4, CXXC4, CYFIP2, CYP1B1, CYSLTR1, DCTN1, DESI1, DMAC2L, DOCK10, DUSP6, DYRK2, EFR3A, EHBP1,
EHD1, ELF1, ENPP2, ENPP4, ENTPD1, EOMES, EPB41L3, EPDR1, EPSTI1, ETFB, EVI2A, F13A1, FAABTP, FABP4, FAM107B, FAM13B, FAM167A, FAM217B, FBXO33, FGD3, FGFBP2, FKBP15, FLOT2, FOS, FRMD4A,
GALM, GAPT, GBP4, GBP6, GEMIN2, GIMAP4, GIMAP5, GLG1, GLIS3, GLT8D1, GNG11, GPCPD1, GPKOW, GPR15, GPR18, GPSM3, GPX7, GRIA3, GTPBP8, GUCY1A1, GZMH, H1-0, H2AC6, H2BC12, H2BC5,
H4C8, HCG4, HEATR5B, HERC6, HLA-DOA, HLA-DOB, HLA-G, ICAM2, IFI27, IFI35, IFI6, IFNA2, IKZF1, IL18R1, IL7R, INPP5D, IRF8, ISG15, ISG20, ITGA1, ITGAL, ITGB7, ITPRIP, JAK1, JAK2,
JAML, JCHAIN, JOSD2, KAT2B, KDM5B, KIAA0319L, KIF13B, KLF12, KLF2, KLHL13, KYNU, LAMP3, LAX1, LDLR, LEPROT, LMO3, LY86, MAPKAPK2, MEF2C, MOXD1, MS4A7, MTTP, MVP, MX2, MXD4,
NAPSB, NCALD, NEK7, NEUROG2, NFIL3, NFYC, NHERF1, NINJ2, NKG7, NR4A2, OAS2, PAPSS2, PAQR8, PARP12, PCED1B, PCMTD1, PCTP, PDCD4, PDGFD, PIGC, PIK3CG, PIK3IP1, PINLYP, PLAAT2, PLAAT4,
PLCL1, PMVK, PNOC, PON2, PRICKLE1, PRL, PSAP, PTAFR, PTK2, PTPRCAP, RAB29, RAB31, RAB37, RAB9A, RASSF6, RCSD1, RGS2, RHOQ, RHOU, RIMS2, RNASE6, RNF103, RNF113A, RNF217, RP2,
RSAD2, RTN4IP1, S100A10, S100A11, S1PR4, SCAND1, SCARB2, SCIMP, SELL, SESN3, SETBP1, SETX, SHROOM3, SIDT1, SIGLEC14, SLAMF6, SLC27A3, SLC44A1, SLCO5A1, SLFN5, SMIM14, SNX17, SP100, SP110, SP140,
SPATA24, SPATS2L, SRI, STING1, STX11, SUPT4H1, SUSD1, TBX15, TENT5A, TENT5C, TGFBI, TGIF1, TIMD4, TMED1, TMEM100, TMEM140, TMEM156, TMEM160, TMEM167B, TMEM175, TMT1A, TNFRSF13B, TNFRSF17, TNFRSF21, TNIK,
TNS3, TP53INP1, TRAF3IP3, TRANK1, TRIB1, TRIP4, TSC22D3, TXNDC5, TXNIP, UBE2J1, UBL7, USP11, UVRAG, VGLL4, WIPI1, ZBP1, ZBTB38, ZCCHC7, ZDHHC14, ZMYM1, ZNF217, ZNF689
